# BRD-A10977446_carvedilol_VCAP_24.0_h_10.0_um

Organism: Homo sapiens
Source: Harmonizome dataset LINCS L1000 CMAP Signatures of Differentially Expressed Genes for Small Molecules
Set type: small molecule perturbation
Association: gene-small molecule associations by differential expression of gene following small molecule perturbation
Measurement: gene expression by L1000 assay

Increased expression (38):
- FDPS (farnesyl diphosphate synthase)
- AREG (amphiregulin)
- DHCR7 (7-dehydrocholesterol reductase)
- EBP (EBP cholestenol delta-isomerase)
- SQLE (squalene epoxidase)
- ELOVL5 (ELOVL fatty acid elongase 5)
- MSMO1 (methylsterol monooxygenase 1)
- 1060P11.3
- CYP51A1 (cytochrome P450 family 51 subfamily A member 1)
- MICAL2 (microtubule associated monooxygenase, calponin and LIM domain containing 2)
- AHCYL1 (adenosylhomocysteinase like 1)
- KCNN4 (potassium calcium-activated channel subfamily N member 4)
- SCD (stearoyl-CoA desaturase)
- DDIT4 (DNA damage inducible transcript 4)
- HMGCS1 (3-hydroxy-3-methylglutaryl-CoA synthase 1)
- IQGAP1 (IQ motif containing GTPase activating protein 1)
- MLPH (melanophilin)
- ACAT2 (acetyl-CoA acetyltransferase 2)
- FDFT1 (farnesyl-diphosphate farnesyltransferase 1)
- ACLY (ATP citrate lyase)
- HMGCR (3-hydroxy-3-methylglutaryl-CoA reductase)
- GREB1 (growth regulating estrogen receptor binding 1)
- KRT81 (keratin 81)
- IDI1 (isopentenyl-diphosphate delta isomerase 1)
- ERG28 (ergosterol biosynthesis 28 homolog)
- FASN (fatty acid synthase)
- CETN2 (centrin 2)
- INSIG1 (insulin induced gene 1)
- TMEM97 (transmembrane protein 97)
- ATP6AP1 (ATPase H+ transporting accessory protein 1)
- CD9 (CD9 molecule)
- PDXK (pyridoxal kinase)
- NSDHL (NAD(P) dependent 3-beta-hydroxysteroid dehydrogenase NSDHL)
- PLAU (plasminogen activator, urokinase)
- CD24 (CD24 molecule)
- LDLR (low density lipoprotein receptor)
- ELOVL6 (ELOVL fatty acid elongase 6)
- G6PD (glucose-6-phosphate dehydrogenase)

Decreased expression (23):
ALDH1A3, ATP1B1, C1R, CDK1, CRYAB, GATM, H2BC12, H2BC12L, HSPA1A, KIF2C, MELK, MKI67, NR2F2, PLK1, PPP1R1A, PTTG1, RARRES1, RRM2, SAMSN1, SLPI, SNX10, TOP2A, TPX2
